# DTP3_LS 180

Organism: Homo sapiens
Source: Harmonizome dataset Tahoe Therapeutics Tahoe 100M Perturbation Atlas
Set type: drug perturbation
Association: gene-drug perturbation associations by differential expression of gene following drug perturbation
Measurement: gene expression by RNA-seq

DTP3 perturbation in LS 180 cell line (Tahoe Therapeutics)

Increased expression (100):
- FAT1 (FAT atypical cadherin 1)
- KRT8 (keratin 8)
- VEGFA (vascular endothelial growth factor A)
- SRRM2 (serine/arginine repetitive matrix 2)
- EEF2 (eukaryotic translation elongation factor 2)
- CEMIP (cell migration inducing hyaluronidase 1)
- LMO7 (LIM domain 7)
- MUC6 (mucin 6, oligomeric mucus/gel-forming (gene/pseudogene))
- RPL3 (ribosomal protein L3)
- MYH9 (myosin heavy chain 9)
- PLEC (plectin)
- HNRNPA1 (heterogeneous nuclear ribonucleoprotein A1)
- NFAT5 (nuclear factor of activated T cells 5)
- ANKRD11 (ankyrin repeat domain 11)
- SLC2A1 (solute carrier family 2 member 1)
- NCOR2 (nuclear receptor corepressor 2)
- PABPC1 (poly(A) binding protein cytoplasmic 1)
- MPRIP (myosin phosphatase Rho interacting protein)
- NUMA1 (nuclear mitotic apparatus protein 1)
- TNS4 (tensin 4)
- MACF1 (microtubule actin crosslinking factor 1)
- MINK1 (misshapen like kinase 1)
- ABHD2 (abhydrolase domain containing 2, acylglycerol lipase)
- DSPP (dentin sialophosphoprotein)
- KRT18 (keratin 18)
- HSP90AB1 (heat shock protein 90 alpha family class B member 1)
- HSPA8 (heat shock protein family A (Hsp70) member 8)
- TNIP1 (TNFAIP3 interacting protein 1)
- ANXA11 (annexin A11)
- MGAT5 (alpha-1,6-mannosylglycoprotein 6-beta-N-acetylglucosaminyltransferase)
- TMSB4X (thymosin beta 4 X-linked)
- PCBP2 (poly(rC) binding protein 2)
- NONO (non-POU domain containing octamer binding)
- NPM1 (nucleophosmin 1)
- EEF1G (eukaryotic translation elongation factor 1 gamma)
- TPM3 (tropomyosin 3)
- SPTAN1 (spectrin alpha, non-erythrocytic 1)
- ITGA6 (integrin subunit alpha 6)
- HUWE1 (HECT, UBA and WWE domain containing E3 ubiquitin protein ligase 1)
- SET (SET nuclear proto-oncogene)
- SPON1 (spondin 1)
- NDRG1 (N-myc downstream regulated 1)
- EPHA2 (EPH receptor A2)
- MYO5B (myosin VB)
- MLEC (malectin)
- DNM2 (dynamin 2)
- EEF1A1 (eukaryotic translation elongation factor 1 alpha 1)
- GPRC5A (G protein-coupled receptor class C group 5 member A)
- AKAP13 (A-kinase anchoring protein 13)
- EIF4B (eukaryotic translation initiation factor 4B)
- KTN1 (kinectin 1)
- POTEF (POTE ankyrin domain family member F)
- HSPA9 (heat shock protein family A (Hsp70) member 9)
- MTHFD2 (methylenetetrahydrofolate dehydrogenase (NADP+ dependent) 2, methenyltetrahydrofolate cyclohydrolase)
- TNRC18 (trinucleotide repeat containing 18)
- ARGLU1 (arginine and glutamate rich 1)
- RNF145 (ring finger protein 145)
- ITPRID2 (ITPR interacting domain containing 2)
- EIF4A2 (eukaryotic translation initiation factor 4A2)
- SUPT5H (SPT5 homolog, DSIF elongation factor subunit)
- GAREM1 (GRB2 associated regulator of MAPK1 subtype 1)
- UBE2H (ubiquitin conjugating enzyme E2 H)
- TXNIP (thioredoxin interacting protein)
- DHX15 (DEAH-box helicase 15)
- AFF1 (ALF transcription elongation factor 1)
- DNAJC5 (DnaJ heat shock protein family (Hsp40) member C5)
- RBPJ (recombination signal binding protein for immunoglobulin kappa J region)
- MED13 (mediator complex subunit 13)
- CDK5RAP3 (CDK5 regulatory subunit associated protein 3)
- BRD4 (bromodomain containing 4)
- PPP1R15A (protein phosphatase 1 regulatory subunit 15A)
- CEMIP2 (cell migration inducing hyaluronidase 2)
- NR4A1 (nuclear receptor subfamily 4 group A member 1)
- DDX39B (DExD-box helicase 39B)
- TCF7L2 (transcription factor 7 like 2)
- PUM1 (pumilio RNA binding family member 1)
- PCM1 (pericentriolar material 1)
- PNN (pinin, desmosome associated protein)
- APLP2 (amyloid beta precursor like protein 2)
- ITGB4 (integrin subunit beta 4)
- SF3B1 (splicing factor 3b subunit 1)
- HYOU1 (hypoxia up-regulated 1)
- CPNE1 (copine 1)
- SNX9 (sorting nexin 9)
- TBC1D8 (TBC1 domain family member 8)
- DSCAM (DS cell adhesion molecule)
- LUC7L3 (LUC7 like 3 pre-mRNA splicing factor)
- ERRFI1 (ERBB receptor feedback inhibitor 1)
- LENG8 (leukocyte receptor cluster member 8)
- MUC13 (mucin 13, cell surface associated)
- SLK (STE20 like kinase)
- GAK (cyclin G associated kinase)
- RBM33 (RNA binding motif protein 33)
- YAP1 (Yes1 associated transcriptional regulator)
- SORL1 (sortilin related receptor 1)
- YTHDC1 (YTH N6-methyladenosine RNA binding protein C1)
- SVIL (supervillin)
- RNASE12 (ribonuclease A family member 12 (inactive))
- PPP3CA (protein phosphatase 3 catalytic subunit alpha)
- ARHGAP42 (Rho GTPase activating protein 42)

Decreased expression (100):
GAPDH, NPSR1, HSPA5, PTMA, TPT1, ATP1B1, ANXA2, TMSB10, GPHN, SCD, ALCAM, SLC7A11, CD55, GMDS, NALF1, RPS24, VCL, RPL34, HSD17B12, SLCO1B3, PRSS3, HSP90B1, EPCAM, AGR2, RPS8,
RPLP1, POF1B, PCDHB16, GOLGA4, GCC2, TAS2R14, IER3, ONECUT3, EREG, MDM2, ERO1A, RPL35A, RPL26, INSIG1, BCKDHB, AHNAK, MBD5, PPARG, CADPS, GBE1, DLG1, ARL6IP1, HMGB1, NFIA, RPL12,
CCND1, SBF2, BTG1, RAB1A, ARHGAP32, CD44, BTBD9, FHIT, HMGA1, PTPRK, GDF15, RPLP2, DLGAP1, CANX, HSPD1, ENO1, MON2, AP3B1, GNAS, TUBB4B, LDLR, ABLIM1, RPS23, TRIM2, GRIN2B,
ITFG1, S100A10, PIGR, ANTXR2, S100A6, RPL13A, RPS6, TMEM135, LDHA, LAMA4, RRBP1, ARF1, RPLP0, SERPINB1, FTL, FBXW7, COG5, MAP4, PGK1, SERPINB5, KIF5B, RPS27A, DDX5, IRF2BP2, HNRNPK
